Organism: Homo sapiens
Source: Enrichr library L1000 Kinase and GPCR Perturbations
Set type: genes differentially expressed after knockdown, knockout, mutation or overexpression of the named gene
Resource: https://clue.io/

Up-regulated or higher (300):
ATG14, DNAAF5, ARFGEF1, HCN4, RAB11B, OR2F2, ELSPBP1, NPDC1, TRIM33, ANKMY1, NTSR2, EFNB1, RBBP6, PTMS, LOC155060, GOLGA4, EGR1, OPRK1, GPR88, PHF24, IL36G, C9ORF38, DIP2A, PPARD, LRRTM4,
MYCNOS, CXADR, AICDA, MAU2, TNKS, HTR2A, PRDM16, IBTK, REN, WRNIP1, OTUD3, SCG5, MSH4, VPS13B, CSTF3, FOXJ2, LYZL6, SNAPC3, TOX4, MDM4, CTAGE1, TRBV10-2, POFUT2, TEX11, FBXW4,
RFX1, PQBP1, ADNP, THPO, PRKAA1, DBF4B, MILR1, ZNF816, ICAM3, CNGB1, UCN, LOC100507164, TNFRSF4, FLJ42627, EIF4A2, FOXJ3, EMC2, IFNA8, NFE2L1, CAMK1D, GRIN2A, LSM7, PRPF40A, STAU1, SECISBP2,
CES1, RNPS1, KCNV1, PTCD1, DRICH1, FAM182A, PCDH11Y, ZER1, PHAF1, RGS12, HTR1E, ZFTRAF1, TTC21B, RNF17, RAB21, P4HTM, BCAT2, EIF4G3, SAP30BP, EFR3B, GOLGA1, PLAC4, CACFD1, DNAJC6, KIR3DX1,
IL5RA, TRIM24, TRAF6, SHISAL1, USP22, EPCAM, FKRP, C5, PPP4R3A, FEM1B, PPARGC1A, ADAMTS20, KDM6B, TBCC, MID2, MASP1, DYSF, CDKN2B, SLC6A3, PPP1R15A, MAP1A, SIRT1, ZNF692, ZNF355P, OSBPL7,
TM2D1, OCLM, PPY2P, RPL37A, RAPGEF2, GNG7, NCSTN, FAM182B, IGLV6-57, SCIN, RALYL, FSCN2, METTL8, CDH4, NKIRAS2, XYLB, CROCCP3, ARMH3, DALRD3, OGT, NIPAL3, NHLH1, PPP6R2, MAPK4, SHOX2,
HIC2, NOC2L, HES2, CHN1, RAD50, CTSG, FRY, WIZ, POLR1B, MSX2, LENEP, CDHR5, ZNF132, GBX1, DDR1-DT, PRRC2B, PNN, OSBPL1A, TAS2R1, SOX4, DNAH3, CTLA4, PRDM10, DYM, GSC2,
RBM8A, TOB2, PCDHGA3, CD40, MTMR12, PDX1, RPL10, DLGAP2, MMP27, TARS2, SRSF11, BTBD7, SSX7, HESX1, SLC4A10, GLRB, TSSK2, FAT1, IGHA1, CCL1, SNIP1, NRXN1, NDUFS4, NLGN3, ENTREP2,
HS3ST1, B9D2, GABRG2, LRRC3, RREB1, BEST1, KCNG1, MTNR1A, SZT2, MBD1, RXRB, DLGAP4, FBXW4P1, MSI1, ANK3, GABRA2, ZNF701, DSPP, CACNA1E, TAS2R10, IL1R2, RPA4, CRHBP, CEP70, H2AC15,
ZNF143, PANK4, NCR2, DACT1, RS1, TCFL5, MIP, RPL19, CLDN8, NF1, RAB3GAP1, LIN28A, GATA2, RAB2A, ZNF669, LOC100127886, SLC9A2, MRPS2, SLITRK2, SNRK, PDE12, IGH, ULK4, PLXNB2, CCT8,
LRRC40, TFG, ROS1, NRIP2, ACOXL, ASMT, SUZ12P1, FGD2, SHANK1, TOP3B, TEKT2, TLE4, NDNF, CYP2A7P1, COX6A1, ST7L, MLLT10, DCAKD, EGFR, ADAMTS6, PLSCR2, SETBP1, AIM2, ZNF451, ERC2-IT1,
IDS, CCR7, RBM17, CDK13, MKLN1, HDC, ERCC5, GRIK1, MEGF8, SAT1, GOT1, SEC63, PCDHB13, PPWD1, GCM2, SFRP5, MED14, VEZT, CARF, PCDHGA8, MARK4, LRRTM2, VPS37A, SPPL2B, POLH

Down-regulated or lower (300):
CYP2F1, SQSTM1, BMPR1B, MMP19, UTP20, RPL39, RPS18, CCL21, SMPX, PHF2, CSF3R, SHOC2, TMCO1, MPZL1, SAGE1, PFDN1, CTCF, CASQ1, ASCL2, GSTM4, PKMYT1, ROBO4, EEF1A1, PLEKHS1, C1orf35,
OCEL1, ACSS3, CCSER2, TRIM10, PRPF18, MKS1, MBNL1, CZIB, EXOSC7, IFT70A, ERAP1, GOLGA2P5, JADE2, CWF19L1, CSTF1, DSCC1, TMEM120B, SLC5A4, FOXB1, CCNP, WAS, TWNK, RBM38, MFAP3, BMPR1A,
CREBZF, HOXD1, LOC257152, DIMT1, GUSBP11, CEP97, CENPA, PSMD7, RGS10, SPTA1, CDC42EP4, ID2B, TUBA1B, RWDD2B, ZNF550, LCMT1, NUP88, CCNC, PARVA, MGAT4A, INS, TRIM27, EPB41L2, RRM2, CEBPA,
GSTM1, PSMB8, CRHR2, GZMB, ZNF248, ABL1, CFL1, ABITRAM, PYGO1, KCNQ3, TATDN2, SKIC8, ATMIN, DYNLRB1, COX8A, OGFR, MRPL49, OXTR, GRK2, DMBT1, COL19A1, SORT1, SACK1E, GNA11, MAPK8,
TMEM109, TRPM2, DAZAP2, NBR2, RBMY2FP, PREX2, CS, TYRO3, RDH11, TRABD, EPB42, HBB, MPRIP, HTR3B, TTC27, ZNF337, SLC39A1, PADI4, PHGDH, GLRX5, UBE2L6, TIAM1, PGAM2, DPH2, SMCHD1,
CXCL2, GJA3, GNPDA1, SRP19, KMT2D, PHF8, PDSS1, AIFM1, SLC52A1, RHOV, RELA, RPP30, ZSCAN12, CYTH4, JAKMIP2, SLC1A6, GSTM2, TNFRSF25, INTS5, FAM110D, GABPB1, CD163, ADGRG3, JAK3, ZNF507,
KDELR2, SGK2, RPS27, ALAS2, RHD, CD28, IDE, ILKAP, HOXB7, PRAMEF11, KRT36, DAG1, RPLP0, EXOG, HSPA14, BRS3, DHFR, LOC100131532, LILRA1, KIF18A, POU3F2, CENPM, SS18L2, APPL1, IL2RB,
GIN1, PMS2P3, MIIP, RPS10, NUDT1, AKAP7, MAP6D1, LILRB3, TFAP4, CDK16, HSD17B11, M6PR, GP5, INTS14, TRAF3, TEX13A, SAR1A, TFCP2L1, ADCK2, PMF1, CRYGB, AQP2, LSM12, TMPRSS3, SLC2A8,
KRT38, CBR1, MPP2, CDR2, LIMD1, YIF1B, KAT5, STAP2, NKRF, TRPV5, PAX4, TSPAN8, RPS23, ALG6, IMPDH1, SLC19A3, SNAPC5, RNF8, PITX1, PLEKHH3, EFNA2, GET1, MRPL33, RRP15, MYL4,
HMGB1, RFC2, SH3TC1, STAU2, CNTLN, NPAS3, TAAR3P, PRKACA, COQ3, KLHDC2, CLEC10A, TXNRD2, RO60, TIGD6, BCKDHB, PRDM9, CDC45, GP2, ARSB, USP14, RPL30, PLK3, PPME1, TRIM17, RPL13A,
SAFB2, IKBKG, CCND3, ALDOC, TRIM9, ATP5MG, ARHGEF15, ICMT, MRE11, AAAS, RPL32, RNF10, GARS1, ZNF460, ARL6IP4, ZFP64, COG2, DOLK, GOT2, TOR1AIP1, RAB4A, NT5M, CD3G, WWOX, GRM1,
IFT20, CHST3, KAT8, ZBTB24, GLRA1, TAP2, GCC1, TACSTD2, GCFC2, TRAT1, FUT3, GTF2F1, UQCC1, MOS, OR10J1, GORASP1, SMARCA2, COX6A2, ALDH3B1, TSPAN4, SLC35D2, PFKFB4, MTX2, RBL2, EMC9

Gene set: TNIK knockdown 96h A375
